ambroxol-3238
Homo sapiens, Harmonizome dataset CMAP Signatures of Differentially Expressed Genes for Small Molecules

Set type: small molecule perturbation
Association: gene-small molecule associations by differential expression of gene following small molecule perturbation
Measurement: gene expression by microarray

Increased expression (98):
SLC16A4, MYOZ1, KCNG1, ACACB, ARVCF, FRMD4B, TGFB2, ANKRD12, ITGB3, PTCRA, BCL2L10, IRS2, BCKDHB, ZFP36L1, TMT1A, CHRNA4, ARL3, ZMIZ2, ATXN2L, ZNF783, CD177, PPP1R15A, ARHGAP26, GCNT1, IFNA2,
ST3GAL4, EHD1, TPMT, SHOX2, GPR135, BAG4, TNFRSF25, EVA1B, DOCK6, NR0B2, NECTIN3, LAIR1, APBA1, TTC38, FABP3, CA4, KRT83, RTEL1, RAB3A, OPRPN, APC, PHF7, FCN1, ITGA8, MMP14,
TLK1, ITGA7, EZH1, AKAP1, SH3BP2, MBD2, MTCP1, GNG7, AHNAK, MYH14, SPINK2, HIVEP3, ADGRG1, CHML, FCMR, LINC03124, MAFF, MYB, LRRFIP1, HCRTR2, TAPBP, JMJD6, LCT, MAPK7, RABEP2,
MR1, PBXIP1, SHANK2, GK3, PI4K2A, EPHB2, TNS1, VCAN, HBS1L, SPRR2B, IL22, CCDC57, TRIM29, PCOTH, ZNF37BP, GYPB, RARG, PTGDS, MRPL41, ATP8B2, CDK19, CYB5A, ART3

Decreased expression (99):
- SERGEF (secretion regulating guanine nucleotide exchange factor)
- KREMEN2 (kringle containing transmembrane protein 2)
- CD3D (CD3 delta subunit of T-cell receptor complex)
- GNA14 (G protein subunit alpha 14)
- RASSF1 (Ras association domain family member 1)
- PODNL1 (podocan like 1)
- INCENP (inner centromere protein)
- TCTN1 (tectonic family member 1)
- CYP4B1 (cytochrome P450 family 4 subfamily B member 1)
- C1orf54 (chromosome 1 open reading frame 54)
- HOXD11 (homeobox D11)
- RCN1 (reticulocalbin 1)
- LRRTM2 (leucine rich repeat transmembrane neuronal 2)
- CRY2 (cryptochrome circadian regulator 2)
- FILIP1L (filamin A interacting protein 1 like)
- MICOS10P1 (MICOS10 pseudogene 1)
- NEAT1 (nuclear paraspeckle assembly transcript 1)
- ARHGDIG (Rho GDP dissociation inhibitor gamma)
- CSF1R (colony stimulating factor 1 receptor)
- PCDHB3 (protocadherin beta 3)
- KCNQ3 (potassium voltage-gated channel subfamily Q member 3)
- RARS1 (arginyl-tRNA synthetase 1)
- AIPL1 (AIP like 1 HSP90 co-chaperone)
- EGFL7 (EGF like domain multiple 7)
- CRABP1 (cellular retinoic acid binding protein 1)
- LOC100286895 (cell division cycle 27 homolog pseudogene)
- GUCY1B2 (guanylate cyclase 1 soluble subunit beta 2 (pseudogene))
- DAPP1 (dual adaptor of phosphotyrosine and 3-phosphoinositides 1)
- REM1 (RRAD and GEM like GTPase 1)
- SLC5A5 (solute carrier family 5 member 5)
- DSE (dermatan sulfate epimerase)
- CLBA1 (clathrin binding box of aftiphilin containing 1)
- LZTS3 (leucine zipper tumor suppressor family member 3)
- TMC7 (transmembrane channel like 7)
- ANXA2P3 (annexin A2 pseudogene 3)
- ABCA12 (ATP binding cassette subfamily A member 12)
- KANSL1L (KAT8 regulatory NSL complex subunit 1 like)
- HERC3 (HECT and RLD domain containing E3 ubiquitin protein ligase 3)
- SH2B3 (SH2B adaptor protein 3)
- ROBO1 (roundabout guidance receptor 1)
- AQP7 (aquaporin 7)
- ERN2 (endoplasmic reticulum to nucleus signaling 2)
- IRF6 (interferon regulatory factor 6)
- CES1 (carboxylesterase 1)
- HYI (hydroxypyruvate isomerase (putative))
- FARP2 (FERM, ARH/RhoGEF and pleckstrin domain protein 2)
- ASH1L (ASH1 like histone lysine methyltransferase)
- SMARCD3 (SWI/SNF related BAF chromatin remodeling complex subunit D3)
- NPFFR1 (neuropeptide FF receptor 1)
- CRYGC (crystallin gamma C)
- ACAD10 (acyl-CoA dehydrogenase family member 10)
- CCDC198 (coiled-coil domain containing 198)
- SPRY2 (sprouty RTK signaling antagonist 2)
- PIK3R5 (phosphoinositide-3-kinase regulatory subunit 5)
- DAGLA (diacylglycerol lipase alpha)
- PTK6 (protein tyrosine kinase 6)
- RAD54L2 (RAD54 like 2)
- HSD17B14 (hydroxysteroid 17-beta dehydrogenase 14)
- CFAP69 (cilia and flagella associated protein 69)
- USP36 (ubiquitin specific peptidase 36)
- TIGD6 (tigger transposable element derived 6)
- CYP7B1 (cytochrome P450 family 7 subfamily B member 1)
- ABHD17B (abhydrolase domain containing 17B, depalmitoylase)
- DHX35 (DEAH-box helicase 35)
- ONECUT2 (one cut homeobox 2)
- FAM169A (family with sequence similarity 169 member A)
- SLC17A5 (solute carrier family 17 member 5)
- TUBA3C (tubulin alpha 3c)
- PTPRU (protein tyrosine phosphatase receptor type U)
- ZNF211 (zinc finger protein 211)
- PAIP2B (poly(A) binding protein interacting protein 2B)
- MDM4 (MDM4 regulator of p53)
- VGF (VGF nerve growth factor inducible)
- TFAP4 (transcription factor AP-4)
- FAAH (fatty acid amide hydrolase)
- NPIPB3 (nuclear pore complex interacting protein family member B3)
- STEAP3 (STEAP3 metalloreductase)
- CD79B (CD79b molecule)
- ATF3 (activating transcription factor 3)
- STAB2 (stabilin 2)
- BAHCC1 (BAH domain and coiled-coil containing 1)
- IDI2-AS1 (IDI2 antisense RNA 1)
- CDK20 (cyclin dependent kinase 20)
- COX6A2 (cytochrome c oxidase subunit 6A2)
- BCL11B (BCL11 transcription factor B)
- RNF122 (ring finger protein 122)
- ZNF227 (zinc finger protein 227)
- GBP2 (guanylate binding protein 2)
- DPYS (dihydropyrimidinase)
- ARID3B (AT-rich interaction domain 3B)
- ZNF510 (zinc finger protein 510)
- SAYSD1 (SAYSVFN motif domain containing 1)
- GABRR2 (gamma-aminobutyric acid type A receptor subunit rho2)
- CNR2 (cannabinoid receptor 2)
- RELN (reelin)
- DGAT1 (diacylglycerol O-acyltransferase 1)
- GABRA2 (gamma-aminobutyric acid type A receptor subunit alpha2)
- TMEM212 (transmembrane protein 212)
- OR7E156P (olfactory receptor family 7 subfamily E member 156 pseudogene)
